Organism: Homo sapiens
Source: Harmonizome dataset NIBR DRUG-seq U2OS MoA Box Gene Expression Profiles
Set type: drug perturbation
Association: gene-drug perturbation associations by differential expression of gene following drug perturbation
Measurement: gene expression by RNA-seq

Increased expression (4):
SF3B6, PPDPF, LSM7, RPL31

Decreased expression (4):
LRIG3, ZDHHC8, HINT3, C11orf68

Set: AD-06-OB47_0.01uM
Dose=0.01uM, N-(4-aminobutyl)-5-chloronaphthalene-2-sulfonamide, CYP2C19 gene modulator targeting CYP2C19 (Novartis, 4299)
Link: https://pubchem.ncbi.nlm.nih.gov/compound/4299
